Organism: Homo sapiens
Source: Harmonizome dataset LINCS L1000 CMAP Signatures of Differentially Expressed Genes for Small Molecules
Set type: small molecule perturbation
Association: gene-small molecule associations by differential expression of gene following small molecule perturbation
Measurement: gene expression by L1000 assay

Increased expression (54):
1060P11.3 ABCB6 ABHD4 AKR1B10 AKR1C1 AKR1C3 ALDH1A1 ALDH3A1 ARL4A CA12 CAV1 CD69 CES1 CFD CSRP2 CST3 CTSB EMP1 FOSL1 FOXJ3 G6PD GPX3 HACD1 HERC5 HILPDA
HMOX1 HSPB8 IGFBP4 IGFBP5 IL1R2 IQGAP2 IRS2 LAMP1 MALL MYH11 MYOF NR0B1 PI3 PIR PLAC8 PLPP3 PTGES RRAGD S100P SLC38A1 SLC7A11 SPARCL1 SPRR2B TCFL5 TKT
TRIM16 TSKU TXNRD1 UCHL1

Decreased expression (18):
ARMCX1, PSRC1, TBC1D9B, SLC25A14, HNMT, RASGRP3, ZNF586, PIK3CA, TUBB4B, SEMA3C, ZIC1, IDO1, CPE, PRDX2, SST, VCAN, CLDN10, IGHM

Gene set: BRD-K39232234_-666_MCF7_6.0_h_10.0_um
